MCF7 CLEVUDINE 10UM 24H
Homo sapiens, Enrichr library Sciplex Drug Perturbation Signatures 2025

Set type: genes differentially expressed after treatment with a drug or compound
Resource: https://jaspar.elixir.no/

Up-regulated or higher (500):
SMG7, DNMBP, FBXL20, ZNRF2, NUP160, PIGK, CSNK1G3, LDLR, CSTPP1, MAP7D3, GPRC5A, AHNAK, TGIF1, ARPP19, PPP4R3A, HNRNPR, TANC2, SLC9A8, LARP4B, MIMS2, AFTPH, ZBTB5, WDR44, AOPEP, IRS1,
AGO4, GRAMD1A, EXT1, CAPN8, PRAG1, PLEC, EXD3, CD9, ATP9A, ANKRD28, TAOK3, AMZ1, UBE3A, DNAJB6, PPP6R3, RDH11, PTPRK, ELF2, NUP88, EEIG2, CEP135, CKAP5, DHX36, ADGRG6, NEBL,
ADGRA3, PUM1, SLC25A39, H1-10, TBC1D14, THSD4, MICU1, P4HB, CTBP2, KIAA1549, DMPK, SNX29, ATP2B1, SLC52A2, RAB21, TFF1, TMBIM6, DSTN, HMGN1, ACTN1, UGDH, PPP2R2C, USPL1, PTPRF, AREG,
PCBD2, FAM168B, PIP5K1A, RPL37, LURAP1L, ERP29, LRRC59, MYO9A, FIGN, BAZ1A, RABGAP1L, EIF3H, NUCKS1, MARCHF7, CBR4, GIGYF2, SH3BP5, PTMA, MAP3K1, MGLL, ATXN7, RPS24, PDZD8, METTL16, APOLD1,
SRBD1, BZW2, AEBP2, TNPO3, CCNI, TSPAN12, TRIR, RBBP6, KLF6, FOS, BICRAL, HLA-E, SPAG9, IVD, RPL30, OSBPL8, ZBTB38, CRK, PSMA7, LRRFIP1, SNTB2, CANX, SLX4IP, AFF4, FAF2,
NPEPPS, ZNF331, ZKSCAN1, TTC3, MACC1, PPFIA1, MBNL1, ESRP1, EYA2, EEF2, RPS9, RIGI, SLC39A6, SGCG, ERRFI1, HNRNPU, TXNDC15, FLNA, RHPN2, COPE, RPLP1, ATF7IP2, ELOF1, ICA1, NRIP1,
CCNY, RPS11, TMBIM4, PFDN4, CALR, RECQL5, CDYL, PER2, LARP4, RPS7, KHDRBS1, RCOR1, RNF139, CLIC4, RASSF3, LAMP2, LTAP1, PHACTR4, RAB10, RNF115, OGA, EFCAB14, GLDN, WNK1, DOP1B,
MED13, SLC19A1, MCC, SERINC5, CTSD, RHBDD1, RPS28, RPS3, OVOL2, IER3, RANBP9, FLNB, RPL19, PTPN12, ASTN2, OPA3, XPO1, SCRN1, UNC13B, RMND5B, PCED1B, SCLT1, RCC1, TOB1, ITGB4,
NR4A3, UBAP2, BOD1L1, FNBP1, NAV2, ABHD2, SLC44A2, VMP1, COPB2, SCAF11, NCOA3, GABPB2, PAIP2, ALMS1, PRRC2C, MUC5AC, SS18L1, QRICH1, GLI3, LYPLA1, PTBP1, RBM10, SNRPB, HIF1A, ATP1A4,
THBS1, TPM4, PTBP3, REEP5, TRIM66, RNF103-CHMP3, ERCC1, EPRS1, SLC25A25, TBK1, FZR1, BRD4, RPL15, FERMT2, LOC102724023, YWHAZ, GNB1, BCAS3, FOXK1, IGFBP5, ADAM10, MXD4, RPL6, CDYL2, GMNN,
DSCAM, SLC9A1, CHLSN, SLC38A1, NGLY1, SKIL, SLC9A2, CENPE, EP300, CHID1, MSL2, RPS23, CERS6, DENND1B, ARID4B, ITGB1, STIP1, KHSRP, PDCD11, ACBD6, SETD2, B4GALT1, ANXA2, POU2F1, UNK,
GSK3B, JMY, UBE2K, CSPP1, ZFHX3, SMG9, SCAI, MLLT3, MED12, CTSB, RBM12B, ATG7, PITPNC1, SPOPL, DDX50, SUN1, DLGAP3, NECAB1, TRIM37, NR4A2, COX8A, AHI1, MAN2A1, STX16, MAX,
SGMS1, TPR, ZCCHC14, CDK19, MAPKAPK2, EPHA4, MPP2, EGR1, BUD31, SEPTIN6, DSPP, PCYOX1, VCL, MYADM, EPC1, PABPC1, MIDEAS, ABHD18, RPL37A, TIPARP, TMED10, R3HDM2, ITPK1, RPS16, H3-3B,
PPP1R2, MARVELD2, NCOA1, TRAPPC1, DOCK5, RPL38, AZIN1, ZNF518A, INTS1, KDM5B, RPL10A, RPS8, TM9SF4, WDR45, HMCN1, ADISSP, SELENOF, PROC, GANAB, DENND2C, RSL24D1, EPB41L5, FBXO9, ELP2, GTF2IRD1,
ERC2, S100A11, RPL8, AKAP9, RASSF8, SYDE2, UBN1, SLC25A24, FOXO1, PTPN11, CLU, FOXP1, MYH9, RBM14-RBM4, TOP1, RBM5, SLCO3A1, RPS21, GNS, PSMD6, CPSF6, ATXN3, SLC25A2, CCDC170, BMP5,
NFATC3, UBE2D2, ALG3, BAG1, MTMR12, RPL36, ARF1, SCAF8, THADA, UACA, EIF3B, UFL1, CHD1, SLC35E2B, SINHCAF, RPN2, APOD, TMEM192, MDGA2, IMMP2L, ARHGAP11B, PDCD4, TRIQK, NAP1L1, BASP1,
MAP4, CCDC125, PPM1K, ZSWIM6, RALGPS1, DIP2B, TPT1, TENT2, NOCT, MKI67, XPO4, MAP3K21, MDH2, GABPB1, GART, TCF25, CLINT1, KDM5A, MICU2, RPL34, PTPRA, DHX9, RTN4, DAND5, ARFGEF1,
FNIP1, KMT5B, USP32, TAF7, SFI1, CDC42BPB, TXN2, DYNC1H1, TM9SF3, COG7, LMNA, TUBGCP2, ZFP36L2, KMT2E, TFF3, GLRA3, SRP72, RPS5, GNPNAT1, MDM2, KANSL1, RNASE12, RPS13, ZDHHC17, BTN3A3,
AKAP11, MRPL13, DDI2, SCAMP1, ZNF789, PTEN, ACTR3, CD55, EPB41, MUC5B, STX18, SERPINA3, WDR89, ZNF41, SET, PRKCH, CSDE1, LDLRAD4, RUNX1, PDIA4, LY6E, MAPK9, NONO, OSBP, UBALD1,
ARID2, ZDHHC7, TNRC6B, KLHL36, ANK3, PRR11, CNOT6, TRIM56, STAU1, HEATR6, AURKA, EZR, GAREM1, KIF14, TPM1, PTPRG, TUFT1, STC2, LIN9, CST3, RPS17, HIP1, RPLP0, WDR47, COL5A1

Down-regulated or lower (498):
ABCC5, ABHD12, ACBD3, ACIN1, ADAT1, ADCY1, ADIPOR2, ADRM1, AFDN, AGAP1, AGR2, AK1, AKAP13, AKR1C2, ANKIB1, ANKRD11, ANKRD17, ANO10, AP1G1, APBB2, APP, APPBP2, ARHGAP24, ARHGAP32, ARID1A,
ARID1B, ARL15, ASH1L, ATAD2, ATE1, ATOSA, ATP11A, ATP5MF, ATRAID, ATRX, ATXN1, BAZ2A, BCAS4, BDP1, BLVRB, BRI3BP, BRIP1, BRMS1L, BRWD1, BTBD9, CA12, CALCR, CAMSAP1, CASZ1, CBX1,
CBX5, CC2D1A, CCDC47, CCND1, CCNK, CCSER1, CD63, CDK5RAP2, CDR2, CDT1, CENATAC, CENPP, CFDP1, CHD7, CHD8, CHPT1, CLEC16A, CMC2, CMIP, COA1, COG5, COMMD10, COP1, CPA6, CRYBG1,
CTNND2, CTPS2, CUEDC1, CXXC5, CYB561, DAAM1, DBNDD1, DCAF7, DCDC2, DCPH1, DDX6, DEPTOR, DGKH, DHTKD1, DHX40, DICER1, DIP2A, DLG1, DNAAF9, DNAJC1, DNAJC17, DNMT1, DROSHA, DSG2, DSTYK,
DTD1, DYM, E2F6, EEF1A2, EEF1D, EHBP1, EIF5AL1, EIF5B, EMCN, EMP2, EPB41L2, EPCAM, EPHA6, EPN1, EPS15, EPS8, ERBB4, ESR1, EXOC5, EXOC6B, EXOSC1, EZH2, FAM222B, FANCC, FANCI,
FAU, FBXO11, FGF12, FKBP3, FMN1, FNBP1L, FOXA1, FOXN2, FRYL, FXYD3, GAN, GAPDH, GATA3, GCLC, GFPT1, GMDS, GNA14, GNAS, GNGT1, GPD2, GPHN, GPR107, GPR137C, GRB2, GXYLT1,
H2AZ2, H4C3, HDLBP, HERC4, HIPK2, HMGB1, HNRNPM, HOOK2, HS3ST3A1, HSP90AA1, HSPA8, HSPB1, HSPD1, IBTK, IDH2, IFITM3, IFNAR1, INO80, INPP4B, INSR, INTS10, INTS2, INVS, IP6K1, IPO5,
IPO7, IPO9, ISG15, ITGA3, ITGAV, ITPRID2, JARID2, JMJD1C, KAT6B, KCNK5, KDELR1, KIAA1958, KMT2A, KPNB1, KRT18, KRT19, KRT8, KTN1, KYNU, LARGE1, LPCAT1, LRBA, LRIF1, LRMDA, LRP1B,
LRP8, LRRFIP2, LUC7L, LYPD6B, MACF1, MACROD1, MACROD2, MAL2, MALRD1, MAP3K20, MAP4K3, MAP4K4, MAP4K5, MAPK8, MARK3, MAST4, MBD5, MBTD1, MBTPS1, MECP2, MED12L, MED13L, MEF2A, METTL15, MGP,
MLLT10, MROH1, MRPL20, MRPS27, MRPS34, MRTFA, MTUS1, MVD, MYB, MYBL1, MYH14, MYO1D, MYO5A, MYO6, MYO9B, NAA10, NAA25, NAALADL2, NCAPG2, NCKAP1, NCKAP5, NCOA2, NCOA6, NCOR2, NDUFAF2,
NDUFB1, NDUFS8, NECTIN2, NF1, NFAT5, NFIB, NFX1, NIN, NINL, NMRAL1, NOS1AP, NPAS3, NPNT, NPRL3, NR6A1, NRCAM, NRG3, NSD2, NT5C2, NT5DC1, NTN1, NUDCD3, NUP210, NVL, ORC3,
OTUD7B, PACS1, PAPOLA, PARD3, PARD3B, PATJ, PBX1, PBX3, PCBP3, PCGF6, PCLAF, PCNT, PDE8A, PDIA3, PDS5B, PEBP1, PEX7, PGCKA1, PGR, PHACTR2, PHF14, PICALM, PKM, PLCB1, PLCXD3,
PLXDC2, PMEPA1, POLK, POLR2A, POTEF, PPDPF, PPM1H, PPP1R13B, PPP1R15B, PPP2R5E, PRC1, PREX1, PRKAR2A, PRKCA, PRKDC, PRKRIP1, PRMT1, PTGES2, RAB30, RABEP1, RABGAP1, RABL6, RAD21, RAD51B, RANBP10,
RAPGEF1, RARS1, RASAL2, RBM39, RC3H1, RERE, REV3L, RILPL1, RNASE3, RNF121, RNF168, RNF216, RNGTT, RPAP2, RPL13A, RPL18, RPL29, RPL35, RPLP2, RPN1, RPRD2, RPS12, RPS27A, RPS6KB1, RPTOR,
RRP1B, S100A14, SACK1H, SAFB2, SCD5, SCN8A, SCUBE2, SDK1, SEC23A, SENP6, SERINC1, SERPINA2, SETD3, SETD5, SFXN2, SHROOM3, SIPA1L1, SIPA1L3, SIRT1, SLC12A2, SLC1A5, SLC24A3, SLC38A2, SLC39A11, SLC4A10,
SLC71A2, SLF2, SLMAP, SMG5, SMG6, SMYD3, SNX30, SNX8, SOS1, SPATA13, SPATS2, SPECC1, SPIRE1, SPPL3, SPTAN1, SPTSSB, SQLE, SRGAP1, SRGAP2, SRPK2, SRSF10, SRSF2, SSBP2, SSH2, SSR2,
ST8SIA6, STARD10, STARD13, STK39, STRN3, STX8, SUB1, SUCLG1, SULF2, SUSD6, SYAP1, SYCP2, SYMPK, SYT10, SYTL2, TAF1B, TAF4, TAMM41, TBCA, TDG, TECPR2, TGFB1, TGOLN2, THOC1, THRB,
TIMM50, TIPRL, TJP3, TLN1, TM7SF3, TMEM164, TMEM178B, TMEM245, TMEM64, TMPRSS4, TMTC2, TNK2, TNKS2, TOMM20, TOP2B, TPD52L1, TRAFD1, TRAPPC12, TRIM14, TRIM28, TRIM44, TRIP4, TRPS1, TTC17, TTC28,
TTC39A, TTF2, TUBA1B, TUBB, TUBD1, UBAC2, UBE2D3, UBE2E1, UBE2E2, UBE2L3, UBE2O, UBE3C, UBR2, UBR3, UBTF, UEVLD, ULK4, UPF2, UQCRQ, USP14, USP42, USP8, UTRN, VCP, VKORC1L1,
VPS35, VSIG10, VTI1A, WDHD1, WWOX, YAP1, YWHAE, YY1, YY1AP1, ZBTB2, ZBTB7A, ZDHHC14, ZDHHC20, ZMYND11, ZNF107, ZNF124, ZNF217, ZNF318, ZNF566, ZNF638, ZNF718, ZSWIM5, ZZZ3
